Prmt1-Mediated Flt3 Arginine Flt3-Itd GSE129754 1
Homo sapiens, Enrichr library RNAseq Automatic GEO Signatures Human

Study: GSE129754
Set type: genes differentially expressed between conditions of a GEO RNA-seq study

Up-regulated or higher (250):
AC234582.2, ACP5, ACSL4, ADAMTS14, ADAMTS3, ADD2, AGFG2, AGPAT5, ALAS2, AMHR2, AMMECR1, ANGPTL4, ANK1, APOC1, APOE, AQP2, ARHGEF12, ATP7B, AXL, BAG3, BCAR1, BLVRA, BLVRB, BMP2K, BTN2A2,
BTRC, CA2, CACNA1H, CALB1, CAST, CCL13, CCL2, CCRL2, CD59, CDC42BPA, CDC42EP4, CDCP1, CDH1, CDKN2A, CELA2A, CELA2B, CHST2, CNKSR3, CNOT12, CNRIP1, COL18A1, CPOX, CRYM, CTSL, CYB5A,
DAG1, DAPK1, DECR1, DHRS11, DHRS3, DMWD, DNAJC6, DYRK3, EHD2, EIF5AL1, ELL2, ELOVL6, ENPP3, EPB41L4A, EPB42, EPHB4, EPOR, EPS8L3, ERMAP, ESPN, FADS3, FAM3C, FBN1, FECH, FLT3,
FN3K, FZD4, GALNT5, GAS2L1, GATA5, GDF11, GDF15, GFOD3P, GMPR, GPR153, GSTO1, GSTT1, GYPA, GYPC, H4C8, HBA1, HBA2, HBB, HBE1, HBG1, HBG2, HDAC7, HEBP1, HEPH, HK1,
HMBS, HMGA2, HPGD, HSPG2, ID2, IGFBP4, ITGA11, ITGB4, KANK2, KCNH2, KEL, KLF1, KLHDC8B, KREMEN1, KRT19, LAMB3, LBH, LDB1, LEPR, LMO2, LPAR5, LRRC4B, LXN, MAGI1, MAOA,
MAPRE3, MARCHF3, MARCO, MBNL2, MFGE8, MFHAS1, MICAL2, MICAL3, MICALL2, MIMS2, MINPP1, MMP14, MPC2, MPP1, MT2A, MTHFR, MTSS1, MUC1, MYH10, MYO1C, MYO1D, NAB2, NATD1, NBAS, NCS1,
NEO1, NFIA, NFIX, NHSL3, NIBAN2, NR4A2, NRP2, NUDT4, OAT, OPTN, OSBPL6, PALM2AKAP2, PAPPA, PCCB, PDLIM4, PHLDA1, PHOSPHO1, PI4K2A, PIGQ, PIK3R2, PIP5K1B, PISD, PKIG, PKLR, PLEKHG4,
PNMA1, PPT2, PROS1, PTPRB, PWP2, RAB3IL1, RCL1, RDH10, REC8, REEP6, REXO2, RHAG, RHOB, RHOBTB3, RILP, S100A6, SACK1F, SAMD4A, SDC3, SEC14L2, SERPINE1, SLC25A37, SLC25A39, SLC27A2, SLC2A1,
SLC30A2, SLC37A2, SLC41A1, SLC43A3, SLC4A1, SLC6A19, SMIM1, SORBS1, SPP1, SPRED1, SPTA1, SPTB, SPTBN2, ST3GAL2, STRIP2, TANC1, TFR2, TFRC, TGM2, THRA, TIMP1, TJP2, TMEM245, TMOD1, TNFRSF19,
TPSAB1, TPSB2, TPSG1, TRAK2, TRAM2, TREM2, TSPAN13, TSPAN17, TSPAN5, TTC28, TTYH2, TUBB2A, TUBB6, TXN2, UBAC1, UBXN10, UROD, UROS, USP24, VSIG4, VWA5A, WSCD2, XK, XPR1, ZFPM1

Down-regulated or lower (250):
ABCA2, ABHD15, AC008810.1, AC013264.1, ADAM28, ADAMTS10, ADCY6, ADGRA2, ADGRG3, ADGRL1, AFF3, AHR, AKNA, AL135745.1, ALOX12, ANKRD13D, APAF1, ARHGAP27, ARHGAP45, ARHGEF17, ARMH1, ASAP2, ASGR2, ATG16L2, ATP10D,
ATP2A3, ATP2B1, ATP8A1, ATP8B4, B3GNT5, B4GALT6, BAHCC1, BANK1, BASP1, BCL11A, BCL2, BCL6, BEND4, BRI3BP, C16orf54, CCR2, CCR6, CD1C, CD1E, CD244, CD300E, CD302, CD38, CD74, CDC42EP3,
CDCA7, CDKN2D, CEBPA, CFD, CFP, CIITA, CLC, CLEC10A, CLMB, CPA3, CPXM1, CST7, CTDSPL, CX3CR1, CXCR4, CYSLTR1, DAPP1, DENND11, DENND1C, DGKD, DGKG, DIPK1B, DNM3, DOCK5, DSC2,
ELOVL7, EMB, ENTPD1, ERG, ETV6, FBXO41, FCER1A, FCGR2C, FGD2, FGL2, FHL1, FLI1, FNBP1, FRMD4B, FUT4, FYB1, GALNT14, GALNT3, GAPT, GAS6, GLIPR2, GNAZ, GNB5, GNG11, GOLGA8A,
GOLGA8N, GOLGA8R, GP1BA, GP1BB, GP5, GP6, GPAT3, GPR183, GPR27, GPT2, GPX7, GUCY1B1, HACD4, HAL, HCST, HDAC9, HIP1, HIVEP3, HLA-DMA, HLA-DOA, HLA-DPA1, HLA-DPB1, HLA-DQA1, HLA-DQB1, HLA-DRA,
HLA-DRB1, HLA-DRB3, HLA-DRB5, HOXA9, HPSE, HSH2D, HYAL3, IGFBP7, IGHM, IGLL1, IGSF10, IL16, IL1R1, IPCEF1, IRAK3, IRF8, ITGA2B, ITGA6, ITGAL, ITM2C, JAK3, JAML, KBTBD11, KCNAB2, LAT2,
LGALSL, LINGO3, LNPEP, LPAR6, LPCAT2, LPGAT1, LRRC37A4P, LSP1, LTB, LYST, MAP4K1, MATK, MDFIC, MEF2C, MEIS1, MMRN1, MPIG6B, MS4A2, MS4A3, MSRB3, MYO1G, MYOM1, NCK2, NHSL2, NIBAN1,
NIN, NKG7, NOTCH1, NPIPB5, OLFM4, P2RY14, P2RY8, PALM, PARM1, PDE4D, PDE5A, PIK3CD, PKIB, PKP2, PLAC8, PLCB2, PLD4, PLEKHG3, PLEKHO1, PM20D2, PPBP, PPIF, PRSS57, PTGER4, PTGIR,
PXDN, PXK, RAB37, RAB3D, RAB44, RASAL3, RASGRP2, RASSF2, RGS18, RHOF, RP11-36C20.1, RPS6KA4, RUNX3, SAMHD1, SEC31B, SELL, SELP, SEMA4A, SESTD1, SFMBT2, SLA2, SLC15A2, SLC25A29, SLC2A5, SLC37A1,
SLC38A1, SLCO4C1, SOX4, SPNS3, ST8SIA4, STK38L, STON1, SULT1A1, SVIL, SYTL1, TBKBP1, TCN1, TMEM123, TMEM170B, TRAF3IP3, TRGC1, TRGC2, TRIM22, TSPAN33, TSPOAP1, UBTD2, VCL, VWF, XBP1, XYLT1
